Gene set: PRMT7
Species: Homo sapiens
Database: Harmonizome dataset CM4AI KOLF21J CRISPRi Gene Perturbation Atlas
Description: protein arginine methyltransferase 7. Arginine methylation is an apparently irreversible protein modification catalyzed by arginine methyltransferases, such as PMT7, using S-adenosylmethionine (AdoMet) as the methyl donor. Arginine methylation is implicated in signal transduction, RNA transport, and RNA splicing (Miranda et al., 2004 [PubMed 15044439]).[supplied by OMIM, Mar 2008] (NCBI Entrez Gene Database, 54496)
Set type: gene perturbation
Association: gene-gene perturbation associations by differential expression of gene A following perturbation of gene B
Measurement: gene expression by RNA-seq

Increased expression (333):
SOST, CD200R1, FER1L6, RBBP8NL, FER1L5, SYTL3, FBLN7, LPIN3, COL6A3, ADAMTS18, IL5, KLF4, GMNC, DLL4, NLRP6, RNF224, PRODH, ACSM1, WFDC10B, EBF4, POU2AF2, BTN1A1, ITIH4, TNFSF9, PDE1A,
GARIN2, NXPH3, FLACC1, PEBP4, EOLA1, TFEB, SPACA9, HTR2B, FGF8, AOX1, TAS2R1, FAM86B2, BRINP2, SLC5A11, SSTR3, HGD, CD209, CRB1, GFRA3, FOXA2, TNNI1, KCNB1, CASP4, SIRPB2, GSTM2,
PAX6, MEI1, RSPH6A, S100A2, TRPV6, CPLX4, CPLX3, ASGR2, SPAG5, TMC8, KLLN, GSTT2, CHRNB4, CHRNB3, TSNARE1, OIT3, LOC105378220, PRR29, ABCA4, BMP2, ADH6, TAS2R19, SFTPB, BAAT, ABCG4,
C1orf141, WDR5B, KHDC3L, SMIM9, CRX, FAM229A, TTLL9, F9, TMEM82, HYPK, IL2RA, IL18R1, PLIN1, EPCIP, CCER2, LDB3, ELOVL3, CSGALNACT1, IFIT1B, TPP2, BDKRB2, BDKRB1, MYEOV, PELI3, SPATA25,
CFC1, CD70, GATA2, STAC3, AANAT, ARID1A, STRIT1, FAM240A, PEAK3, H2BW2, H4C13, CCNP, CFAP141, TAFA3, CLXN, CCDC198, CRYZL2P-SEC16B, SMIM41, ASDURF, SPATS1, OTOA, PRDM6, TUBA4B, CNTN6, OAS3,
CAPN11, FOXD1, PRB1, MS4A6E, NTRK2, TMEM212, TMPRSS11E, RNF17, LAX1, SLC5A4, NPAP1, ADGRE3, IZUMO3, SLC46A2, RHOXF2, ZFP28, DYNAP, WNT9B, LRRC73, FRK, PABPC1L2B, RBM44, GJD3, TCF24, ARHGEF38,
TFEC, ZNF575, CD79A, OLAH, FOSL2, VIT, CYP2A13, ACTR3C, CCL24, LHX2, INSM1, AKR1B15, ABCG8, FCRLB, RSAD2, NIM1K, CLIC3, IGFBP7, SHOX2, BCL6B, CCDC152, CDH22, IL17REL, SLITRK1, ADGRF1,
PSORS1C2, ABCA12, AZIN2, LGALS14, DOC2B, PHOSPHO1, NGB, FBXO39, SPRR4, NPPA, PDCD1LG2, CRYBA1, OR56A3, DGCR6, EDF1, TIGD3, ISL1, LRRIQ3, KLF1, GOLGA6A, C11orf16, ISLR, CBX8, MUCL1, MAB21L3,
TEX19, CPVL, ITGA8, MXRA5, C18orf63, EXTL1, EPHA10, FATE1, CHRNA1, EGR2, MAMDC4, RSPH10B2, CATIP, KLHL1, THTPA, GABRR1, SLC30A10, EPHB3, RBP4, CCR10, HLA-DQB2, FXYD2, GCNT7, CD36, GJC2,
SH3KBP1, IFI27, TMEM255A, TTC29, DMRTB1, GSDMA, EBI3, STAP2, TLDC2, PLA2G10, ITGAL, CFP, FGF7, BTBD16, PRSS22, SMCO1, SCIN, HRG, NLRP5, VWC2L, FLNB, SLCO1C1, GBX2, SERPINB3, ATP6V0D2,
NAT2, SLC51B, BCAS2, TMEM86B, MT1A, GH2, C10orf105, C22orf23, SLX1B, CLNK, SFTA2, TMEM215, CLEC18B, KCNK15, MMP12, MSMP, SDSL, ANXA8, PGM5, CD74, BLOC1S3, COX6A2, PDCL, POLR1B, CCK,
DENND3, C1orf174, FTSJ1, GIPC2, DUSP18, MYH11, FREM1, ADARB1, KLHL8, SPINT2, OCA2, SLC14A2, YIPF4, UBE2Z, GPR18, SFTPD, HIGD1B, MPPED1, MMP25, EIF4E, C15orf40, ORC3, TLE4, C1S, RRP12,
H4C9, NAA25, VASH2, CPOX, CAPN15, KCNK5, CDC34, SYNGR3, SPDYE5, POT1, CDK2, EMC6, GPD2, DYNC1LI2, PXYLP1, SLC25A13, AFF4, PKM, COX6A1, NUP85, ADD2, MSI2, MRPL45, HAPLN3, ADGRL2,
PIK3AP1, ANKRD13B, ARSB, CCDC194, LLGL2, PRORP, LRIG1, SNRNP70

Decreased expression (130):
- TADA2B (transcriptional adaptor 2B)
- COL28A1 (collagen type XXVIII alpha 1 chain)
- NGF (nerve growth factor)
- PEX11B (peroxisomal biogenesis factor 11 beta)
- SAYSD1 (SAYSVFN motif domain containing 1)
- GPR82 (G protein-coupled receptor 82)
- ADGRG6 (adhesion G protein-coupled receptor G6)
- VPS11 (VPS11 core subunit of CORVET and HOPS complexes)
- GTF2IRD2B (GTF2I repeat domain containing 2B)
- FLI1 (Fli-1 proto-oncogene, ETS transcription factor)
- CHP2 (calcineurin like EF-hand protein 2)
- GRID1 (glutamate ionotropic receptor delta type subunit 1)
- IDO2 (indoleamine 2,3-dioxygenase 2)
- STOX2 (storkhead box 2)
- APOBEC3F (apolipoprotein B mRNA editing enzyme catalytic subunit 3F)
- ARFGEF2 (ARF guanine nucleotide exchange factor 2)
- FMO3 (flavin containing dimethylaniline monoxygenase 3)
- AURKC (aurora kinase C)
- PTPRB (protein tyrosine phosphatase receptor type B)
- ACTL6B (actin like 6B)
- THAP11 (THAP domain containing 11)
- TPM3 (tropomyosin 3)
- ADGRB2 (adhesion G protein-coupled receptor B2)
- PPP1R1B (protein phosphatase 1 regulatory inhibitor subunit 1B)
- LENG9 (leukocyte receptor cluster member 9)
- CD164L2 (CD164 molecule like 2)
- PSMC3IP (PSMC3 interacting protein)
- TMEM184A (transmembrane protein 184A)
- SPAG4 (sperm associated antigen 4)
- RASA4B (RAS p21 protein activator 4B)
- OXLD1 (oxidoreductase like domain containing 1)
- ZNF398 (zinc finger protein 398)
- ARHGAP15 (Rho GTPase activating protein 15)
- FBXO32 (F-box protein 32)
- ANKRD53 (ankyrin repeat domain 53)
- FBP1 (fructose-bisphosphatase 1)
- NEMP2 (nuclear envelope integral membrane protein 2)
- MOB1B (MOB kinase activator 1B)
- TRIM54 (tripartite motif containing 54)
- OTULINL (OTU deubiquitinase with linear linkage specificity like)
- CAPZA1 (capping actin protein of muscle Z-line subunit alpha 1)
- SFRP4 (secreted frizzled related protein 4)
- PATL2 (PAT1 homolog 2)
- ZNF841 (zinc finger protein 841)
- FAM50A (family with sequence similarity 50 member A)
- C1QTNF12 (C1q and TNF related 12)
- TSLIG3A (tRNA splicing ligase complex subunit 3A)
- MTM1 (myotubularin 1)
- TRMT9B (tRNA methyltransferase 9B (putative))
- TGFA (transforming growth factor alpha)
- YPEL4 (yippee like 4)
- KLHDC8A (kelch domain containing 8A)
- RFX8 (regulatory factor X8)
- ARL4D (ARF like GTPase 4D)
- XTBD1 (XRN2 binding domain containing 1)
- TOX (thymocyte selection associated high mobility group box)
- ZEB1 (zinc finger E-box binding homeobox 1)
- FICD (FIC domain protein adenylyltransferase)
- RAB25 (RAB25, member RAS oncogene family)
- MRPL30 (mitochondrial ribosomal protein L30)
- ATG16L1 (autophagy related 16 like 1)
- SRRD (SRR1 domain containing)
- C2orf69 (chromosome 2 open reading frame 69)
- LIG4 (DNA ligase 4)
- CYP1B1 (cytochrome P450 family 1 subfamily B member 1)
- KLF13 (KLF transcription factor 13)
- DHX8 (DEAH-box helicase 8)
- ATP8A1 (ATPase phospholipid transporting 8A1)
- STRN3 (striatin 3)
- CAPN6 (calpain 6)
- C16orf89 (chromosome 16 open reading frame 89)
- ADSS1 (adenylosuccinate synthase 1)
- ZKSCAN5 (zinc finger with KRAB and SCAN domains 5)
- CENPE (centromere protein E)
- MIDN (midnolin)
- PKNOX1 (PBX/knotted 1 homeobox 1)
- TUT1 (terminal uridylyl transferase 1, U6 snRNA-specific)
- PROCA1 (protein interacting with cyclin A1)
- CARS1 (cysteinyl-tRNA synthetase 1)
- ACLY (ATP citrate lyase)
- H2BC13 (H2B clustered histone 13)
- CCKBR (cholecystokinin B receptor)
- ICA1L (islet cell autoantigen 1 like)
- HIF3A (hypoxia inducible factor 3 subunit alpha)
- IRF6 (interferon regulatory factor 6)
- ZNF438 (zinc finger protein 438)
- SETD3 (SET domain containing 3, actin N3(tau)-histidine methyltransferase)
- SLC5A6 (solute carrier family 5 member 6)
- NEDD9 (neural precursor cell expressed, developmentally down-regulated 9)
- ANKRD52 (ankyrin repeat domain 52)
- CIAO1 (cytosolic iron-sulfur assembly component 1)
- FADS2 (fatty acid desaturase 2)
- THNSL2 (threonine synthase like 2)
- FASTKD5 (FASTK mitochondrial RNA regulator 5)
- VSIG10 (V-set and immunoglobulin domain containing 10)
- ZFP69B (ZFP69 zinc finger protein B)
- PNPLA7 (patatin like domain 7, lysophospholipase)
- DMWD (DM1 locus, WD repeat containing)
- TBXAS1 (thromboxane A synthase 1)
- SRRM5 (serine/arginine repetitive matrix 5)
- ABHD14A (abhydrolase domain containing 14A)
- ATP5F1D (ATP synthase F1 subunit delta)
- CNTNAP2 (contactin associated protein 2)
- DTL (denticleless E3 ubiquitin protein ligase adapter)
- ZNF548 (zinc finger protein 548)
- THEMIS2 (thymocyte selection associated family member 2)
- PLEKHG4 (pleckstrin homology and RhoGEF domain containing G4)
- STPG1 (sperm tail PG-rich repeat containing 1)
- IFT52 (intraflagellar transport 52)
- SSR3 (signal sequence receptor subunit 3)
- BRAF (B-Raf proto-oncogene, serine/threonine kinase)
- APOBEC2 (apolipoprotein B mRNA editing enzyme catalytic subunit 2)
- ZNF557 (zinc finger protein 557)
- BRAT1 (BRCA1 associated ATM activator 1)
- SS18L1 (SS18L1 subunit of BAF chromatin remodeling complex)
- CCNI (cyclin I)
- SCYL3 (SCY1 like pseudokinase 3)
- RRAGD (Ras related GTP binding D)
- PPP2R5E (protein phosphatase 2 regulatory subunit B'epsilon)
- SASH1 (SAM and SH3 domain containing 1)
- TRAF5 (TNF receptor associated factor 5)
- PLOD3 (procollagen-lysine,2-oxoglutarate 5-dioxygenase 3)
- PIK3CA (phosphatidylinositol-4,5-bisphosphate 3-kinase catalytic subunit alpha)
- URB2 (URB2 ribosome biogenesis homolog)
- SLCO6A1 (solute carrier organic anion transporter family member 6A1)
- STXBP5L (syntaxin binding protein 5L)
- COX10 (cytochrome c oxidase assembly factor heme A:farnesyltransferase COX10)
- LPXN (leupaxin)
- TWIST2 (twist family bHLH transcription factor 2)
- MATN4 (matrilin 4)
